Set: Ribociclib_NCI-H23
Species: Homo sapiens
Database: Harmonizome dataset Tahoe Therapeutics Tahoe 100M Perturbation Atlas
Description: Ribociclib perturbation in NCI-H23 cell line (Tahoe Therapeutics)
Set type: drug perturbation
Association: gene-drug perturbation associations by differential expression of gene following drug perturbation
Measurement: gene expression by RNA-seq

Increased expression (100):
HSP90AB1, PTMA, PABPC1, CSDE1, TPM3, KTN1, RPL3, TOP2A, TFPI2, HSP90AA1, ADAR, MKI67, SMC4, SET, CPNE1, PCBP2, ASH1L, XPO1, HNRNPA2B1, DNAJC5, MYL12B, HDGF, TPM2, KRT18, ZCCHC7,
VIM, SMCHD1, ACTR2, FXR1, BRD2, CENPF, MARCHF4, HNRNPA1, EEF2, LUC7L3, PRKDC, LDHA, NCAPD2, NPM1, TPX2, EIF5B, RBM25, KDM2A, PKM, WNK1, MSH6, CHD4, RTN4, PNN, RPS4X,
IPO7, PPP2R5E, CAPZA1, PPP1R12A, RRM2, CANX, WDR43, MYH9, HNRNPH3, CELF1, LRRFIP1, ADAM17, SYNE2, NCAPG2, CSNK1A1, AP2B1, YBX1, IGF2BP1, TUBA1C, TUBA1B, CCT8, SRGAP1, PHF20, UBE2H, LDHB,
HERC4, PHLDA1, ARID2, PRPF40A, ANP32B, TEAD1, CEP250, PFN1, RAB10, SRRM2, PHIP, ACTN1, CEP192, CDC27, DIAPH3, ERBIN, KPNB1, HSPD1, SETD5, ATP1B3, ATP5F1B, HNRNPM, DIAPH1, CTTN, CKAP5

Decreased expression (100):
GAPDH, ITPR2, TMSB10, IGF1R, THSD4, OSMR, TANC2, PDE4D, SCD, AKAP12, MTHFD1L, EGR1, TM4SF1, DNAH14, STAT1, TAS2R14, TPT1, PITPNC1, NCOA7, PDE10A, EGFR, ACTG1, RIMS2, ATXN1, MBD5,
HSPA5, IMMP2L, LOC112694756, GBE1, IER3, AFF3, KLF6, SMYD3, DST, PLSCR1, PHLDB2, PRKCE, EPAS1, TBC1D22A, FNDC3B, FMNL2, ATG7, ELL2, PTP4A1, ZBTB20, HSP90B1, ANXA5, PCLO, KDM3A, STC1,
UBE2E2, ITGA2, RPL38, HMGA2, IFIH1, ANXA2, ITGB1, PYGL, HLA-B, VDAC1, SUPT3H, RERE, RACK1, BZW1, LOC102724023, FTH1, TXNRD1, ATP11A, BMAL2, MDGA2, UBE2D3, PRH1, RYR3, LOXL2, ACAD11,
YAP1, BNC2, ZEB1, UMAD1, MCTP1, YBX3, IL6ST, MACROD2, LGALS12, TIPARP, DENND1A, RAB1A, TTC28, SVIL, PLAUR, DOCK1, PTPN1, RASSF8, RPLP0, H1-3, DOCK5, WDR26, EEF1A1, SEMA4B, TFPI
